Organism: Mus musculus
Source: Enrichr library RNAseq Automatic GEO Signatures Mouse
Set type: genes differentially expressed between conditions of a GEO RNA-seq study

Up-regulated or higher (250):
Cyp26b1, Tjp1, Resf1, Rsad2, Ldb2, Traf5, Serpinh1, Ccn2, N4bp2l1, Ypel3, Gvin1, Efr3b, Slc7a3, Vgf, Hmgcs2, Pgk1, Dtx3l, Cdkn1a, Eno1, F11r, Glrp1, Ca8, Ern1, Igfbp7, Trpv6,
Slc7a11, Irf7, Relb, Plk2, Rasip1, Tbc1d31, Gpt2, Cds2, Agrn, Lgals9, Ypel2, Heca, P4ha1, Atf3, Dst, Trim21, Bbc3, Igfbp1, Dusp8, Prune2, Cebpb, Gys1, Trp53inp1, Arl14ep, Gbp3,
Nupr1, Mthfd2, Ampd2, Gbp7, Tcf15, Col4a1, Insr, Cav1, Appl2, Gpr75, Trim46, Soat2, P2rx7, Sdr39u1, Hspa1a, Slc6a4, Parp10, Helz2, Dapp1, Aldoa, Gm13167, Sqstm1, Slc3a2, Cmc4, Dusp16,
Usp18, Parp12, Hmcn1, Npas4, Sesn2, Rnf114, Uba7, BC021614, Cebpg, Sidt2, AW011738, Isg15, Cyb5r1, Atf5, Pcdhga8, Vegfa, Il4ra, Tpm1, Obox4-ps28, Trim5, Flt1, Htatip2, Khnyn, Pck2, Epm2a,
B2m, Cxcl10, Nptxr, Slc1a4, Scn4a, Bicra, Hba-x, Gm9429, Ifnar2, H2-D1, Cnppd1, Trappc6a, Gm14165, Upp1, Oasl2, Akap12, Oas3, Snx21, Reep6, Adm2, GM10717, Ciart, Cd93, Fnbp1, Tmem255a,
Tdrd7, Gm12112, Lgals3bp, Adgrf5, Irgm1, Pycr1, Perm1, GM10722, Ifi27l2a, Gpnmb, Pfkp, Oas1e, Stat1, Otub2, GM10800, Mt2, Atg9a, Ogfr, Ptprh, Ifit1, Oas1g, H2af-ps2, Bnip3, Fap, Oasl1,
St6galnac3, Pgam1, Ddit3, Rnf213, Xaf1, Adamts9, Gbp9, Lrrc1, Oas1c, Gm13394, Trim26, Serpine1, Zfp57, Herc6, Mest, Gvin2, Mbnl2, Lipe, Ptpn14, Furin, Stk32a, Zfp874a, Prxl2a, Gdf15, Clca3a1,
Calcrl, Cox6a2, GM10801, Usp17le, Adora2a, Osr2, Trp53i11, Ifitm3, Iah1, Hsh2d, Arhgdib, Pdk4, Esam, RP23-328F3.4, Rbm12b2, Rigi, Serping1, Maml3, Abhd4, Cth, Nacad, GM10721, Cfap69, Mmel1, Amotl2,
Parp9, Scamp1, Gm43802, Irf9, Igfbp3, Trim12a, Avil, Lgals8, Sec61g, Parp14, Ctse, Trim34a, Serpina3g, A2m, Derl1, Tube1, Tgtp2, Rps3a2, Psme1, Kcne3, Kdm6a, Tmem67, Hmox1, Fbxl20, Trim25,
Xlr3b, Oas1b, Robo4, St7, Abcg1, Samd9l, Oas1a, Igtp, Trim12c, Rps3a3, Ifi27, Shfl, Tmtc1, Calcoco1, Ifih1, Trib3, Eif4ebp1, Rtp4, Esm1, Crim1, GM10718, Tecta, Shmt2, RP23-41B18.5, Gvin-ps3

Down-regulated or lower (250):
Cfap57, Gm9115, Gm2541, Gm45140, Mrps12, Ncoa4-ps, Eif4a-ps4, Dhcr24, Stk10, AK157302, Eme2, Pcna-ps2, Sapcd2, Gm8213, Gm12922, Socs3, Pdf, Cmah, Usp50, Neu3, Gm9392, Pepd, Cacna1g, Vma21, Gm28900,
Rgcc, Faap24, Eif2b1, Cd82, Ufsp1, Ctrl, Gm20683, mt-Nd4, Dynlt1-ps1, Fam89b, Gm28661, Npas1, Gm13736, Ptgr1, Cltb, Cluh, Gm15599, Mphosph9, Acyp2, Nubp2, Pnpla6, Fem1a, Klhl17, Gm10705, Melk,
Dus1l, Trp53bp1, Epb41l3, Rps3a1, Cstf1, Capn15, C1qc, Hpdl, Pno1, Cacybp, Sack1e, Mrps7, Fras1, Plin2, Fig4, Steap3, Gm9531, Parpbp, Gm5620, Net1, Hspa12b, Med14, Slc25a32, Gm10221, Dmpk,
Mrpl42, Adnp, Pgp, Hypk, Tmem26, Gm15452, Cd2ap, Gm12338, GM20388, Sacs, Ttpa, Gm10123, Lbhd1, Ptp4a3, Gm12960, Gm15526, Slc12a4, Zfp280c, Lgals1, RP23-325D10.3, Ankle1, Nelfe, Nt5dc2, Gm29609, Cd5l,
Fth1-ps, Gm13237, Slc25a10, Relt, Rmdn2, Ryr2, Gm6030, Snx22, Marco, Adat3, Aqp3, Gm9761, Gm14295, Aspdh, Slc16a13, Uqcr11, Gm12397, Ndufaf4, Nsdhl, C1qb, D630044L22Rik, Gm6863, Myo15a, Mtcl2, C1qtnf12,
Gm15590, Gm6682, Gm20691, Gm14567, Slc66a2, Rtl6, Pop1, Smt3h2-ps4, Eftud2, Adgre1, Glcci1, Myo19, H1f2, Usp10, Gm44705, Pif1, Gm13597, Asb6, Zfp781b, Hnrnpa1l2-ps2, Calm1, Gm9797, Phtf2, Spmip7, Zfp966,
Zfp1009, Gpr150, Scd1, Jpt1, Gm4754, Acmsd, Klk1b22, Gm5819, Gm13340, mt-Nd1, Bop1, Cadm3, Ubxn2b, Unc5cl, Katnb1, Hras, Zfp568, Gab1, Cd36, Ier3, Usp31, Gm18588, Vcam1, mt-Nd3, Tlcd4,
Habp4, Gm2026, Dusp28, Pak4, Rpl7l1, Smpd4, Tysnd1, Nop9, BC021767, Gm9260, Pam16l, Ift70a1, Umps, Fbxo10, Fcna, Arhgap21, Gm44180, Ppp1r14b, Emc8, Trmt61a, Cdkn3, Nudcd2, Gale, Amot, Rps13-ps2,
mt-Nd4l, Sh2d4a, Kpna3, Ptpn4, H2bc21, Tmem265, Gm10053, Rps6-ps3, Gpr155, Ebna1bp2, Cyp4b1-ps2, Casq2, Recql5, Utp15, Gm45062, Megf9, Timd4, Idi1, Lats2, Celf1, Nol12, Phyhip, C1qa, Ankrd40, Cyp4b1,
Spef1, Runx1t1, Ldlr, Sdc3, Acot11, Morc2a, Gm6210, Shc4, Ache, Hcn3, Rps6ka6, Bud23, Gm10108, Fpgs, Vrk2, Ephb1, Polr1e, Kti12, Parp16, Ttc39a, 2610318N02Rik, Cttnbp2, Znrd2, Gm7027, Homer2

Gene set: Adar1-Mediated A-To-I Editing Erythropoiesis GSE71042 1
Study: GSE71042
